Organism: Homo sapiens
Source: Enrichr library L1000 Kinase and GPCR Perturbations
Set type: genes differentially expressed after knockdown, knockout, mutation or overexpression of the named gene
Resource: https://clue.io/

Up-regulated or higher (300):
ABCC5, ACTR8, ADAM22, ADARB2, ADCYAP1R1, ADGRD2, ADGRF1, ADRA1A, AFF2, AGTR2, AKAP8L, AKIRIN2-AS1, ALX3, AMH, ANKMY1, ANKS1B, ANP32A, APOF, APOL2, ARHGAP24, ASIC3, ATP10A, ATP1B4, ATP2B3, B3GNT4,
BAIAP2, BBX, BCAP31, BMP8A, BMPR2, BRS3, BSN, C13ORF41, C5AR2, C6orf47, CABP1, CABP2, CACNA1B, CACNG5, CAMK2A, CAMKV, CAMSAP1, CARD14, CBLB, CBX8, CCDC30, CCDC87, CCDC9, CCKAR, CCT8,
CCT8L2, CD226, CDH20, CDH9, CDKL3, CFAP410, CFAP43, CGRRF1, CHRNB1, CLCN6, CLUL1, CNKSR2, CNOT4, CPNE7, CRYGB, CT62, CUL3, CYLC1, CYLD, CYP2B6, DDO, DHRS7, DHX16, DHX38, DLG4,
DLGAP2, DNAJB2, DNAJC16, DOP1A, DXO, DYNC1LI2, ECD, EEF1A1, ERC2-IT1, ESR2, ETV1, F8, FAM153A, FAM182B, FAM3A, FER1L4, FETUB, FKBP14, FLJ11292, FLJ11710, FOXO4, FRMPD4, FSCN2, FSTL4, FUT9,
GAB1, GIPR, GOLGA8G, GPR25, GPR75, GPR85, GPX5, GRIA1, GRIK5, GTPBP1, H2AC15, H2AC4, H4C2, H4C7, HEXA-AS1, HLCS, HNF1A, HNF4A, HOXA2, HS3ST3B1, HSF4, IBA57, IDS, IFNW1, IGH,
IKBKE, IQCK, JMJD6, KAZALD1, KCNA2, KCNC2, KCNJ10, KDM4A, KIAA0319, KIR2DL1, KLF17P1, KLHL21, KLRC4, KRT19P2, KRT36, KRT84, LCMT1, LINC03124, LMAN2, LOC100508797, LOC145678, LOC729164, LPA, LPAL2, LPAR4,
LRRC47, LTB4R2, MAGEB3, MALT1, MAMLD1, MAP1A, MAP2K5, MAU2, MCF2, MEGF6, MIP, MIR600HG, MKRN3, MLEC, MNAT1, MOGAT2, MROH9, MSI1, MTUS2, MYF5, MYLK3, NECTIN1, NEU2, NIPSNAP1, NKX2-5,
NPHP1, NPY4R, NR5A1, NSDHL, NUDC, NYX, OR2H2, OR3A2, OR7A10, OR7A17, OR7E24, P2RX2, PCDH11Y, PCDHGA11, PHF24, PIBF1, PID1, PIK3C3, PIK3R4, PIN1P1, PLA2R1, PLAAT2, PLCH2, PLEKHA2, PLSCR2,
POFUT2, PON1, PPARD, PPIA, PRDM8, PROZ, PRPF3, PSD, PTGDR, PTPN2, PVT1, RAB3A, RAB3GAP1, RAB40A, RABEP2, RAD21L1, RAE1, RARB, RCE1, RGS12, RHEB, RIOK2, RNF6, ROBO4, RPL23AP53,
RPL3, RPS12, RPS13, RPS15, RPS23, RPS24, RTF1, S100A6, SAA3P, SAFB2, SARDH, SCIN, SCN1A, SCN2B, SDHB, SEC24B, SEMA7A, SIGLEC8, SIK2, SIM2, SIRT5, SKIC2, SLC24A2, SLC25A30, SLC2A4,
SLC49A3, SLC5A7, SLC6A2, SLITRK3, SNAPC2, SNRNP200, SP3P, SPEF1, SPTBN5, SPTLC2, SSTR3, SUGP1, TAF1, TBKBP1, TBX1, TCTN1, TESPA1, THAP3, TIMM17A, TIPARP, TLL2, TLX2, TMEM121, TMOD2, TRADD,
TSGA10, TSKS, TTC21B, TTLL3, UCN, USP22, UTP14A, VHL, VPS53, VWA7, WDR44, WHR1, WNT2B, XIAP, ZBP1, ZBTB43, ZC2HC1C, ZC3H15, ZCWPW1, ZFP2, ZFP64, ZNF222, ZNF287, ZNF358, ZNF419

Down-regulated or lower (300):
ACRV1, ALLC, AMHR2, ARHGAP28, ARHGEF12, ARID1A, ARR3, ASMT, ATG10, ATXN7L1, AURKA, BMP8B, BPY2, BRF1, BTG4, BTN1A1, BUB1, CABP5, CCDC134, CDC25A, CDC45, CDC6, CDCA3, CDK2, CDKL5,
CENPA, CENPM, CFAP74, CFP, CHIA, CHKB, CHRNB3, CLOCK, CMA1, CMKLR1, CNDP2, COG2, COL19A1, CPM, CRHR2, CST8, CSTF1, DARS2, DAZAP1, DCLRE1B, DDX11, DGCR2, DHX58, DIAPH2-AS1, DISC1,
DLEU2, DNAH2, DNMT1, DOK2, DPYSL4, DSCC1, DUS2, ECH1, EEF2KMT, EFCAB6, EGF, EIF3K, EIF5, ELF2, ESPL1, ESRRB, EWSR1, EXOG, FAABTP, FABP5, FAM86C1P, FANCA, FBXW10B, FEN1, FGD2,
FGF16, FGF8, FOXL1, FOXN1, FSHR, FTSJ1, FZR1, GABRG3, GABRR2, GART, GCFC2, GFI1B, GFRA3, GJA9, GLMN, GNG13, GRM1, GTF2A2, GTSE1, H2AX, H3-4, H3C6, H4C13, HCG4B, HCRTR1,
HEMK1, HES2, HIKESHI, HJURP, HNRNPU, HOXD12, HOXD13, HPS1, HPS6, HSPA8, HTR1D, HUWE1, IAPP, IFNA2, IFNA7, IGHG1, IKZF4, INPP5K, IRGC, ITFG2, ITGB1BP1, ITGB5, JMJD4, JMJD7, KANK3,
KCNAB3, KDM4C, KIF24, KNTC1, KRT37, KRT38, KRTAP5-9, LIG3, LILRA5, LOC729799, LOC730227, LRP1, LYZL6, MAGEC2, MAN1A2, MBL1P, MC5R, MCM3, MED15, MKI67, MLST8, MRPL57, MRPS11, MRPS34, MTMR8,
MTOR, NACA, NACA2, NCAPG, NCAPG2, NCAPH, NCAPH2, NCLN, NDRG4, NFRKB, NKX2-8, NLE1, NOL12, NOP14-AS1, NR2C2, NR6A1, NRL, NSD1, NSD2, NUP160, NUP54, OPRL1, OR1G1, OR5I1, OTOR,
P2RY13, PA2G4, PADI4, PARP1, PAX3, PAX9, PCDH11X, PCSK7, PCYT1A, PCYT1B, PDE12, PFKFB2, PGAM1, PIDD1, PLK4, POLE, POLR3F, POP4, POU4F2, POU4F3, PPIL2, PPM1G, PPP2R1B, PPY2P, PRDM16,
PRDM5, PRKCD, PRY, PSME1, PTPN21, PXN, PYGO1, QTMAN, RAB30, RABGGTA, RAD17, RAD51, RAD54L, RANBP1, RBFA, RBM19, RBMS2, RBMS3, RFC3, RGSL1, RMND5B, RNF185, RNF31, RPGRIP1, RPL21,
RPL23A, RPS14, RPS3A, RRH, RRP8, RRS1, RUNX2, S100A5, SARS2, SCLY, SGSM3, SH3TC2, SHPK, SIVA1, SLC12A4, SLC15A1, SLC19A4P, SLC25A17, SLC5A4, SLC66A3, SLC6A5, SLC7A9, SLC8B1, SMC4, SMG6,
SMYD5, SNRPA, SOX1, SOX14, ST20, ST8SIA2, STX2, STXBP6, SUPT16H, SURF2, SYCP1, TAAR3P, TAF6, TAF6L, TAS2R16, TBC1D22B, TERF2IP, TFDP1, TFDP3, THOC5, THPO, TIMELESS, TMEM51, TMLHE, TNFRSF21,
TNFRSF4, TNFSF11, TOP3A, TRAPPC14, TRIM33, TROAP, TTC31, TTLL4, TUBGCP2, TXNRD2, UBA6, UCP3, ULBP1, ULK4, USP15, VDR, WASHC5, WDR7, WDR77, XPO4, ZCCHC4, ZNF41, ZNF507, ZNF668, ZNF710

Gene list: PRKCD knockdown 96h HT29
